CPC006 MCF7 24H-ci 976-80.0
Homo sapiens, Enrichr library LINCS L1000 Chem Pert

Set type: genes differentially expressed after treatment with a drug or compound
Resource: https://clue.io/

Up-regulated or higher (52):
- DYNC2LI1 (dynein cytoplasmic 2 light intermediate chain 1)
- ZXDC (ZXD family zinc finger C)
- ENPP1 (ectonucleotide pyrophosphatase/phosphodiesterase 1)
- SNCA (synuclein alpha)
- CLN5 (CLN5 lysosomal BMP synthase)
- DRD2 (dopamine receptor D2)
- STK10 (serine/threonine kinase 10)
- MPZL1 (myelin protein zero like 1)
- FERMT2 (FERM domain containing kindlin 2)
- GAPDH (glyceraldehyde-3-phosphate dehydrogenase)
- GRID2 (glutamate ionotropic receptor delta type subunit 2)
- TXNRD1 (thioredoxin reductase 1)
- CPD (carboxypeptidase D)
- ADAM17 (ADAM metallopeptidase domain 17)
- SLC27A3 (solute carrier family 27 member 3)
- ZWINT (ZW10 interacting kinetochore protein)
- DAPK1 (death associated protein kinase 1)
- TMEM59L (transmembrane protein 59 like)
- CDH3 (cadherin 3)
- BTF3P11 (basic transcription factor 3 pseudogene 11)
- TRIM13 (tripartite motif containing 13)
- ZXDB (zinc finger X-linked duplicated B)
- APMAP (adipocyte plasma membrane associated protein)
- ABI2 (abl interactor 2)
- CCL18 (C-C motif chemokine ligand 18)
- ADGRL4 (adhesion G protein-coupled receptor L4)
- STXBP2 (syntaxin binding protein 2)
- EI24 (EI24 autophagy associated transmembrane protein)
- PLCE1 (phospholipase C epsilon 1)
- TCERG1 (transcription elongation regulator 1)
- CEP76 (centrosomal protein 76)
- HLA-DRA (major histocompatibility complex, class II, DR alpha)
- ADH5 (alcohol dehydrogenase 5 (class III), chi polypeptide)
- MVB12B (multivesicular body subunit 12B)
- ARID5A (AT-rich interaction domain 5A)
- ADCY2 (adenylate cyclase 2)
- CDC14B (cell division cycle 14B)
- FBXO9 (F-box protein 9)
- VIPAS39 (VPS33B interacting protein, apical-basolateral polarity regulator, spe-39 homolog)
- GNL3L (G protein nucleolar 3 like)
- TBC1D1 (TBC1 domain family member 1)
- CYP2W1 (cytochrome P450 family 2 subfamily W member 1)
- ASRGL1 (asparaginase and isoaspartyl peptidase 1)
- PAX4 (paired box 4)
- CBLL1 (Cbl proto-oncogene like 1)
- C2CD5 (C2 calcium dependent domain containing 5)
- CCL25 (C-C motif chemokine ligand 25)
- FOXC2 (forkhead box C2)
- IGHM (immunoglobulin heavy constant mu)
- COL8A2 (collagen type VIII alpha 2 chain)
- KAZN (kazrin, periplakin interacting protein)
- TMEM230 (transmembrane protein 230)

Down-regulated or lower (7):
BAD, ATP8B4, AMD1, TIMM17B, GOSR2, EED, ECEL1
